Organism: Homo sapiens
Source: Harmonizome dataset Tahoe Therapeutics Tahoe 100M Perturbation Atlas
Set type: drug perturbation
Association: gene-drug perturbation associations by differential expression of gene following drug perturbation
Measurement: gene expression by RNA-seq

Increased expression (100):
NRG1, FN1, FTH1, PTGS2, CXCL8, CYP1B1, P4HB, HMGA2, STC2, HSP90B1, MRPS6, PKM, POTEF, VEGFA, PHLDA1, SLC5A3, ZFP36L1, LIMCH1, PLIN2, RAI14, GRB10, HIPK2, EFNA5, ENO2, LOC112694756,
AHRR, AEBP2, IGFBP3, CADM1, ENO1, SCD, KCNMA1, ZMIZ1, INTS6, RABGEF1, CTBP2, CALR, PPP1R15A, SERPINE2, HILPDA, TMSB10, SRRM2, SLC2A1, ADIPOR2, TTC3, SLC35F3, DNAH5, TNS3, FBN1, FOS,
GLIS3, NPM1, SPDYA, ZCCHC7, FAM20C, MYH9, CD46, RPL3, TENM4, BRD2, HSP90AB1, HSP90AA1, HMGA1, FOSB, PALLD, IL6, ERRFI1, RPS4X, SEMA4A, PPP1R15B, ANP32E, GLUL, QSOX1, GPATCH2L, LOX,
FAM193B, HYOU1, LRRC23, PAG1, NFATC2, SEC23A, CDH11, PDLIM5, PDIA6, SSR1, TUFT1, ABR, SCFD2, RASAL2, LGALS3BP, GNPDA1, EEF2, EGR1, CLIC4, ZHX2, POU2F2, SHC3, GJA1, TIPARP, MCL1

Decreased expression (100):
GAPDH NAMPT ITGA2 MT2A CENPF HIF1A OSMR ELL2 DCBLD2 FNDC3B FNBP1 TXNIP OGA JMJD1C NDRG1 YWHAZ ASPM PRRC2C PABPC1 GPCPD1 RBM39 CD44 MAP4K4 KMT2E MAP3K2
RPS6 PLOD2 CTNNB1 NIPBL SMAD3 ANKRD28 IL6ST CALM2 NRIP1 ARL6IP1 NEK7 TXNRD1 NUCKS1 B4GALT5 TGFBR2 XPO1 KTN1 MCTP2 SMYD3 PTK2 PELO UBR5 RPL38 SVIL GBE1
AHR CDCP1 HNRNPA2B1 TOP2A ANLN MAP3K5 MKI67 FOXP1 ERO1A SPTBN1 EPS8 UBC SMOX DUSP5 STAT1 RPS2 SPAG9 GCC2 PLEKHA5 TMEM156 RICTOR MIS18BP1 ITGB1 HS2ST1 ABCA1
NAV2 ZMYND8 RB1CC1 NFE2L2 IER3 ACTR2 AP3B1 MNAT1 SH3GLB1 WWTR1 ARPC2 CAB39 PLAUR CLTC ELF2 CTNND1 SPRED2 NPC1 P4HA1 GOLT1B S100A10 RPS24 RPS5 WAC SMURF2

Gene set: Ivermectin_SW 900
Ivermectin perturbation in SW 900 cell line (Tahoe Therapeutics)
